Organism: Homo sapiens
Source: Enrichr library LINCS L1000 Chem Pert
Set type: genes differentially expressed after treatment with a drug or compound
Resource: https://clue.io/

Up-regulated or higher (127):
- TNFRSF10B (TNF receptor superfamily member 10b)
- RRAGD (Ras related GTP binding D)
- OPTN (optineurin)
- HCK (HCK proto-oncogene, Src family tyrosine kinase)
- FAS (Fas cell surface death receptor)
- WLS (Wnt ligand secretion mediator)
- LDOC1 (LDOC1 regulator of NFKB signaling)
- SQLE (squalene epoxidase)
- TMEM135 (transmembrane protein 135)
- MTMR11 (myotubularin related protein 11)
- SAMD4A (sterile alpha motif domain containing 4A)
- AREG (amphiregulin)
- FOSL2 (FOS like 2, AP-1 transcription factor subunit)
- INSIG1 (insulin induced gene 1)
- MAF (MAF bZIP transcription factor)
- MSMO1 (methylsterol monooxygenase 1)
- ASS1 (argininosuccinate synthase 1)
- SLC16A7 (solute carrier family 16 member 7)
- SREBF1 (sterol regulatory element binding transcription factor 1)
- HMGCS1 (3-hydroxy-3-methylglutaryl-CoA synthase 1)
- DEFB1 (defensin beta 1)
- TPP1 (tripeptidyl peptidase 1)
- SCPEP1 (serine carboxypeptidase 1)
- FDXR (ferredoxin reductase)
- IRS2 (insulin receptor substrate 2)
- FADS2 (fatty acid desaturase 2)
- SESN1 (sestrin 1)
- TIGAR (TP53 induced glycolysis regulatory phosphatase)
- NEU1 (neuraminidase 1)
- GM2A (ganglioside GM2 activator)
- CDKN1C (cyclin dependent kinase inhibitor 1C)
- PTN (pleiotrophin)
- TM7SF2 (transmembrane 7 superfamily member 2)
- CXADR (CXADR cell adhesion molecule)
- ETHE1 (ETHE1 persulfide dioxygenase)
- LDLR (low density lipoprotein receptor)
- ANKRA2 (ankyrin repeat family A member 2)
- RBCK1 (RANBP2-type and C3HC4-type zinc finger containing 1)
- CALCOCO1 (calcium binding and coiled-coil domain 1)
- MYO6 (myosin VI)
- PSMB8 (proteasome 20S subunit beta 8)
- GSE1 (Gse1 coiled-coil protein)
- RASSF2 (Ras association domain family member 2)
- SLC2A6 (solute carrier family 2 member 6)
- TIPARP (TCDD inducible poly(ADP-ribose) polymerase)
- RAMP1 (receptor activity modifying protein 1)
- GOLGA8B (golgin A8 family member B)
- FBN2 (fibrillin 2)
- NSDHL (NAD(P) dependent 3-beta-hydroxysteroid dehydrogenase NSDHL)
- TIMP1 (TIMP metallopeptidase inhibitor 1)
- ACAT2 (acetyl-CoA acetyltransferase 2)
- CFB (complement factor B)
- NEBL (nebulette)
- MXI1 (MAX interactor 1, dimerization protein)
- SC5D (sterol-C5-desaturase)
- RDH11 (retinol dehydrogenase 11)
- GNPDA1 (glucosamine-6-phosphate deaminase 1)
- PRNP (prion protein (Kanno blood group))
- KRT23 (keratin 23)
- GALNT11 (polypeptide N-acetylgalactosaminyltransferase 11)
- CYFIP2 (cytoplasmic FMR1 interacting protein 2)
- ZBTB18 (zinc finger and BTB domain containing 18)
- DUSP22 (dual specificity phosphatase 22)
- EBP (EBP cholestenol delta-isomerase)
- FAM50A (family with sequence similarity 50 member A)
- INPP1 (inositol polyphosphate-1-phosphatase)
- SCNN1A (sodium channel epithelial 1 subunit alpha)
- ADIRF (adipogenesis regulatory factor)
- SLC30A1 (solute carrier family 30 member 1)
- NUPR1 (nuclear protein 1, transcriptional regulator)
- DHCR7 (7-dehydrocholesterol reductase)
- TRIM22 (tripartite motif containing 22)
- BTG1 (BTG anti-proliferation factor 1)
- DHCR24 (24-dehydrocholesterol reductase)
- CDKN1A (cyclin dependent kinase inhibitor 1A)
- ABHD4 (abhydrolase domain containing 4, N-acyl phospholipase B)
- YPEL5 (yippee like 5)
- FADS1 (fatty acid desaturase 1)
- VDAC1 (voltage dependent anion channel 1)
- FASN (fatty acid synthase)
- CTTN (cortactin)
- PER3 (period circadian regulator 3)
- IDI1 (isopentenyl-diphosphate delta isomerase 1)
- VAT1 (vesicle amine transport 1)
- GADD45A (growth arrest and DNA damage inducible alpha)
- EIF2S3 (eukaryotic translation initiation factor 2 subunit gamma)
- CYP51A1 (cytochrome P450 family 51 subfamily A member 1)
- BHLHE41 (basic helix-loop-helix family member e41)
- ERG28 (ergosterol biosynthesis 28 homolog)
- HADHA (hydroxyacyl-CoA dehydrogenase trifunctional multienzyme complex subunit alpha)
- DSE (dermatan sulfate epimerase)
- RRAGC (Ras related GTP binding C)
- DSP (desmoplakin)
- VEGFA (vascular endothelial growth factor A)
- ASAH1 (N-acylsphingosine amidohydrolase 1)
- H2BC5 (H2B clustered histone 5)
- DKK3 (dickkopf Wnt signaling pathway inhibitor 3)
- CYP4B1 (cytochrome P450 family 4 subfamily B member 1)
- STXBP1 (syntaxin binding protein 1)
- SLC67A1 (solute carrier family 67 member 1)
- RHOQ (ras homolog family member Q)
- FDPS (farnesyl diphosphate synthase)
- H2AC6 (H2A clustered histone 6)
- ALDOC (aldolase, fructose-bisphosphate C)
- LSS (lanosterol synthase)
- PEG3 (paternally expressed 3)
- RPS27L (ribosomal protein S27 like)
- DDB2 (damage specific DNA binding protein 2)
- SFN (stratifin)
- CXCL13 (C-X-C motif chemokine ligand 13)
- ZMAT3 (zinc finger matrin-type 3)
- FDFT1 (farnesyl-diphosphate farnesyltransferase 1)
- ORAI3 (ORAI calcium release-activated calcium modulator 3)
- NXN (nucleoredoxin)
- DUSP4 (dual specificity phosphatase 4)
- CD9 (CD9 molecule)
- ELOVL6 (ELOVL fatty acid elongase 6)
- ZBED2 (zinc finger BED-type containing 2)
- SFXN3 (sideroflexin 3)
- TSC22D3 (TSC22 domain family member 3)
- CUTA (cutA divalent cation tolerance homolog)
- KCNMA1 (potassium calcium-activated channel subfamily M alpha 1)
- TRIM29 (tripartite motif containing 29)
- CCNG2 (cyclin G2)
- TRIM8 (tripartite motif containing 8)
- HMGCR (3-hydroxy-3-methylglutaryl-CoA reductase)
- SCD (stearoyl-CoA desaturase)

Down-regulated or lower (215):
PARPBP, PRC1, RFWD3, GINS2, UBE2C, COL1A2, HMMR, RPP25, AURKA, RFC3, KIF14, RAD51, CCNB2, CCNA2, RAD54B, UCHL1, S100A12, USP1, PSRC1, PHGDH, MCM2, SUV39H1, H2AZ1, SPARCL1, CIT,
SHCBP1, FGFR4, KIF15, PDE4B, ID1, DHFR, COL3A1, PLK4, RFC2, CDKN3, ARL6IP1, TPRKB, KIF11, TRA2B, DSCC1, MCM3, TRIP13, IGFBP4, HBD, MCM4, SRSF7, ESPL1, RRM2, DKK1, FBXO5,
PRG2, AQP3, IGL, BRCA1, DNMT1, CLC, ASF1B, GTSE1, KIF20A, ARHGDIB, HSPA5, ELANE, TACC3, GGH, CDCA8, RFC4, ZWINT, BUB1B, NCAPG2, GINS1, CDC25A, YWHAH, DNA2, ATAD2, STIL,
MYBL2, LMNB2, TOP2A, NCAPG, PBK, NEK2, MSH6, ID3, LYZ, CENPA, NDC1, DTL, TSPAN13, FOXM1, RGS4, PCLAF, LSM3, HOXB7, E2F8, CACYBP, H1-10, NEIL3, TOPBP1, CHEK2, CENPM,
TROAP, HNRNPA2B1, UBE2S, CKS2, RNASEH2A, CENPU, DNAJC9, CDK2, AMD1, NDC80, KIF2C, ERCC6L, HJURP, CDK1, DBF4, MCM6, VRK1, CDC6, GINS3, CENPE, SPC25, TK1, MKI67, ECT2, WDHD1,
DLGAP5, OIP5, APOBEC3B, BUB1, AEBP1, NUSAP1, CENPF, NCAPH, ORC6, NCAPD2, ANP32E, RHOBTB3, MSH2, FANCI, PRIM1, FEN1, LEF1, CKS1B, H2AX, RBL1, TIMELESS, KPNA2, EXO1, TTK, LUM,
SMC4, HMGB2, PLK1, POLQ, CDC20, SKP2, KIF20B, TYMS, NES, KNTC1, KIF22, PTTG1, DCN, LPL, MCM7, POLE, SPAG5, CENPN, PIMREG, POLE2, PDGFRA, SKA1, CHAF1A, ADD3, CEP55,
SPDL1, MCM10, CHEK1, MAD2L1, NSD2, CDCA3, KIF18B, LTF, CDC7, AURKB, BLM, EFEMP1, BIRC5, TUBG1, PFAS, CCNF, TMPO, KIFC1, DEPDC1, H2AZ2, RAD51AP1, ARHGAP11A, TPX2, ASPM, KIF23,
FIRRM, MYBL1, KIF18A, RACGAP1, KIF4A, BRIP1, LMNB1, STMN1, SMC2, CDT1, HBB, POLA2, MCM5, RRM1, YKT6

Gene list: LJP005 A549 24H-dovitinib-10
